Gene list: Zonisamide
Species: Homo sapiens
Database: Harmonizome dataset DeepCoverMOA Drug Mechanisms of Action
Description: A 1,2-benzoxazole compound having a sulfamoylmethyl substituent at the 3-position. (Chemical Entities of Biological Interest Ontology, CHEBI_10127)
Link: https://pubchem.ncbi.nlm.nih.gov/compound/5734
Set type: drug perturbation
Association: gene-small molecule associations by differential expression of gene following small molecule perturbation
Measurement: protein expression by mass spectrometry

High expression (99):
MIIP, MACC1, CERCAM, EIF2B4, LMOD1, ZNF276, DAP, DPYD, TTN, DUSP14, SEMA6B, WTIP, ZNF397, C6orf47, THAP3, TRIM62, CELSR2, NFIB, PET117, HIVEP3, HHEX, SVBP, TRIAP1, TYSND1, PPP1R26,
TMEM64, CCDC9B, RNF130, H3C1, PLXNB1, PHF13, TMLHE, DCUN1D1, ANKRD13D, ZBED2, NKAPD1, SPHK2, ZMAT5, PXYLP1, ROBO3, XRCC5, ATXN1, PACS2, RNF181, FAM117B, SEZ6L2, IFIH1, PXDN, COL14A1, ANKRD36,
FBH1, CRPPA, PIP4P2, GRHL1, BTBD3, SLC41A1, ZNF805, FAT4, CMIP, F3, HIVEP2, CFAP410, MBOAT2, AP1S2, PLEKHJ1, ASAP2, ATL1, BAIAP2, ZFP62, ZNF367, ZWINT, MLF1, WASF3, CRYBG2, CAMK1,
RBPJL, FIRRM, MKRN1, HBA1, F2RL1, TGFB1I1, PRRX2, GPANK1, CREG1, MPC2, LIPT2, FOXO1, ADGRG1, ANTXR1, MYO15A, BDNF, FBXW2, ABITRAM, H1-2, RNF111, RCBTB1, FRRS1, C1orf52, KDM4D

Low expression (100):
MPHOSPH9, ZBTB49, THAP9, TRIM29, ABCB4, ZNF469, NRM, SLC71A2, BRK1, SARDH, AGPAT4, KMT2B, KDM5B, SLC25A21, SLC4A11, NLGN2, FTH1, SMO, ZNF823, TMEM179B, SYTL1, HMCN1, ITPRIPL1, APOBEC3F, PSEN1,
PLAUR, SETD9, PLSCR3, TEC, CELSR3, ARHGAP22, LRP10, NAT9, TMEM260, ARHGEF4, BCL6, MYH4, VMA21, C2CD3, MOSPD3, SPTA1, SGCE, METTL25, GM2A, TTLL4, DEAF1, SLC35F3, ZNF761, PTPN18, CD99,
MEX3A, GAS2L1, RNF220, NIPA1, ATP9B, RAB27B, CBFA2T2, TXNDC11, LIME1, CDPF1, LPIN2, PAFAH1B2, PITPNM1, METTL26, GVINP1, WNT10B, NIN, HLA-F, ORMDL1, LRRC28, RARA, ZNF655, SUGCT, IER3IP1, LYSMD2,
MTFR1L, YIPF4, METAP1D, TNFRSF6B, NUDT8, RPE, ATM, RBCK1, PGAP4, PLEKHG5, ZNF564, NEU3, ENTR1, ANKRD12, TSKU, CASP10, SLX4, LGALSL, FBXL8, PARD6A, ANKRD22, CALU, BLZF1, ATXN1L, CRADD
